Organism: Homo sapiens
Source: Harmonizome dataset Carcinogenome Chemical Perturbation Carcinogenicity Signatures
Set type: small molecule perturbation
Association: gene-small molecule perturbation associations by differential expression of gene following small molecule perturbation
Measurement: gene expression by L1000 assay

Increased expression (29):
- SLC35A1 (solute carrier family 35 member A1)
- CASP2 (caspase 2)
- WFS1 (wolframin ER transmembrane glycoprotein)
- HBA1 (hemoglobin subunit alpha 1)
- KEAP1 (kelch like ECH associated protein 1)
- DENND2D (DENN domain containing 2D)
- HBB (hemoglobin subunit beta)
- WIF1 (Wnt inhibitory factor 1)
- ACAA1 (acetyl-CoA acyltransferase 1)
- MTA2 (metastasis associated 1 family member 2)
- DHRS2 (dehydrogenase/reductase 2)
- THRAP3 (thyroid hormone receptor associated protein 3)
- SSR3 (signal sequence receptor subunit 3)
- SLC35A3 (solute carrier family 35 member A3)
- WDR76 (WD repeat domain 76)
- RNF125 (ring finger protein 125)
- EIF5AL1 (eukaryotic translation initiation factor 5A like 1)
- SUMO4 (small ubiquitin like modifier 4)
- MDM4 (MDM4 regulator of p53)
- OSTF1 (osteoclast stimulating factor 1)
- ORC3 (origin recognition complex subunit 3)
- IFI6 (interferon alpha inducible protein 6)
- TOPBP1 (DNA topoisomerase II binding protein 1)
- HNRNPH1 (heterogeneous nuclear ribonucleoprotein H1)
- ZNF292 (zinc finger protein 292)
- PRPF39 (pre-mRNA processing factor 39)
- HNRNPL (heterogeneous nuclear ribonucleoprotein L)
- NUDT18 (nudix hydrolase 18)
- PSMB1 (proteasome 20S subunit beta 1)

Decreased expression (21):
TCTA, KRT14, WASHC4, CRK, CIAPIN1, PRCP, NISCH, NUSAP1, SLC7A5, NLRP4, PPIC, RPAP1, LIN7A, CTDP1, GDF15, OPLAH, STK25, OSBPL8, COTL1, MAFG, BASP1

Gene list: CRCGN016_MCF10A.TP53.M_24H:I08
sulfafurazole 33.66 um perturbation at 24 h in MCF10A.TP53.M (Carcinogenome)
